Organism: Homo sapiens
Source: CM4AI KOLF21J CRISPRi Gene Perturbation Atlas, Harmonizome

Up-regulated genes (630):
MAGEF1, MAF, ANKLE1, BAP1, RAC2, DTX3L, AKR1C2, GOSR1, ZNF268, HAPLN1, TSPYL5, LAD1, COMT, ANKHD1, SPA17, GBX2, ARL10, TRMT10B, ZNF14, ACOT12, BACE1, MRGPRF, NFATC2, ABCB5, HSPA13,
CLHC1, SLC8A2, MAFB, TUBB4A, SMAD6, P2RX5, THRA, COMMD5, ZFP36L1, RRP9, LHX8, KLHL9, ABHD11, MOSPD1, TCTN1, ZNF35, FAM163A, RPUSD1, ORC6, INTS7, AFAP1, TEX48, PPP1R1A, TEC, CA11,
FGFR4, SLU7, DOC2A, MRPL23, CLK3, SLC38A4, HBP1, MSR1, MUC3A, GMPR2, HIPK3, C4orf33, HMCES, LRRC57, NCAPH2, CLN5, DNLZ, FAM174B, AP5B1, NKD1, CD24, COPG1, DIRAS1, ICE2, RCOR2,
PPFIA4, SLC25A27, HYAL3, MTTP, UBE2V2, ANKMY1, USP38, RAB39A, SBK2, METRNL, CYBRD1, TMEM47, KCNE5, KIFAP3, FOXO3B, SNAP29, CCDC60, ZNF611, ZNF16, CDA, CDH24, CCDC69, IPO4, MTCP1, XYLB,
KIF20A, NEFL, SELENOP, LGI4, RAD54L2, SMAGP, CFAP70, BID, EDNRB, NANS, CCDC51, TTC33, TRDMT1, H3C7, UBASH3B, NUDT3, C5orf34, DAZL, MAN2B2, AP3M1, SFT2D2, ABT1, RASSF7, PXDNL, SLC51A,
TMCO4, ADAMTS1, KIAA0040, EIF5A2, COQ5, COL24A1, SUPV3L1, TPBG, SSR3, PC, IFT70A, SLCO1A2, TRIM61, CACNA1G, ARRDC1, HIC2, PRSS53, ADARB1, WFDC2, ANKH, ANKRD46, SLCO1B1, ZNF454, PPIL6, CHRNB1,
RNF166, TFAP4, OLFML2B, FDX2, HIVEP3, TNIP1, IGLON5, SNRPE, KTI12, BLTP3A, NOA1, STXBP2, BOK, CFTR, CTNS, KIF13B, RIOK3, MFGE8, GPR108, MARCKS, YKT6, UHRF1, H2AC4, CLC, MAST3,
CHUK, MOSPD2, OARD1, B3GAT2, HBEGF, ARSK, FNBP4, AKAIN1, GRIA3, IRAK2, MFN2, DDX47, JOSD2, SH2B2, SLC38A5, CPEB3, KCNQ3, PRCD, CEP104, SH2D4A, SAMD13, TSPAN32, SH2D3C, IQCH, VPS51,
CD2BP2, MS4A1, ZNF267, PAMR1, SLC30A5, PTPRU, DUSP19, CSTF2, DUSP12, FANCE, SNX15, SLFN5, MPI, STEAP3, ZNF250, ING2, CHMP6, MSL3, STMN2, ERLIN1, EHD2, TMUB1, LRRC9, SHISA8, CDH18,
DNAL1, CAT, TESK1, ABLIM2, SARM1, DMAP1, CYB5B, KCNJ4, PRRG2, MEIS2, TCEANC, FCHSD1, SLC36A1, AEBP1, TSSK6, YIPF3, LGI2, TRIM41, LRFN1, RHOH, ZFAT, FXR1, CRY2, GPLD1, GAL3ST4,
CCDC126, CORIN, ANKRD16, DACT3, DENND4B, QTGAL, TMEM125, KLHDC8B, TIMM29, C9orf153, IFNLR1, SENP8, SLC5A12, CREB3, SLC61A1, ZBTB48, LRRC51, ZP3, POLDIP3, PSMB10, FLT3, HDAC10, SEMA5B, CNIH2, SHB,
ZNF26, TXNRD3, SNAPC4, NUDT12, FBL, KLHL11, PALM3, GTPBP10, C19orf18, BSN, YJU2, CXCL3, ATOSB, IFI6, CPS1, ZNF600, IKBKG, YDJC, ETV7, DOP1A, PMVK, APOA1, NT5E, PPP1R3B, CUL9,
MYL7, PAN2, ZNF646, MEAK7, DPY19L4, RAE1, SPATA2, ENDOV, PLAT, SRPRB, JMJD1C, LIPT1, PARS2, CENPH, NHLH1, HIF1AN, BBLN, NGDN, VPS50, ATG9A, OR11H4, BDKRB2, MCF2L, PLXNA2, TBXAS1,
NRL, CSF1, NBPF20, MYOZ3, CHML, LRRC39, LRRC4, EEF1AKMT4, RBP5, PTCHD4, CLK4, SLC66A3, MGAT5B, INSIG2, POMGNT2, IL17RA, PCYT1A, METTL18, TBX19, TBC1D19, LRRD1, ACSF2, DUSP18, NLRP14, PLPPR3,
SLC12A6, CT55, TSC1, TNFRSF10A, CRBN, CREBRF, RHOXF1, SCG5, OLFM4, SPINK8, ZBTB9, EOGT, AGAP9, CLCC1, CXXC1, WASHC2C, VIT, RBM41, SHF, TRIM2, C2orf76, PIK3CD, TIGAR, RTL8B, FBXL6,
RTL8A, MECR, POLG2, ITGA9, NEK5, CRYBG2, ZNF75A, HYKK, COL4A4, ELOVL1, OSBPL5, BBS7, CFAP20, COBLL1, CDKN1A, SNIP1, TMEM109, ORMDL1, CCDC80, TTC14, B4GALT2, C5orf22, KCNH6, C1orf94, CLUH,
LIAS, DNAJB4, IGSF6, NXNL2, EIF1AD, ACAP3, CPT1A, UPK3BL1, NCSTN, MRPL9, CPSF7, ZMAT5, QPCTL, DUSP4, KPTN, DHX16, ZNF570, BEAN1, H3C11, GPATCH3, PID1, NPIPB4, ZDHHC24, ATOSA, HIP1R,
CLEC11A, LAMA4, ADAMTS18, OSBPL3, CFL2, SZT2, TANGO2, GOLGA1, ZNF23, PRDM6, VANGL1, SETD1B, PRKDC, RFXAP, BEND6, PLAU, NECAB3, LRSAM1, ZNF416, ZNF491, FLNB, LRRC40, PPM1M, SNTA1, DGUOK,
CAMK1G, FRMD8, ZNF614, DDIT4, TTLL6, ASPNAT, HEMK2, RHCE, ZNF550, WBP1L, ALG14, UFSP2, LIN54, EFEMP1, CIB2, RNF111, CHCHD4, MMP23B, KLK13, UAP1, GGA3, CDC50A, KIF17, STOX1, LY6G5C,
POLD4, ARHGEF40, HAUS7, SLC7A10, BTG2, CDK5, NABP1, NECAP1, MFAP3, BEST4, SETD9, NAGK, FAXC, BCHE, EIF2B5, PGPEP1, COQ8B, THAP6, FBXO15, CLN3, MEGF8, ZDHHC4, SLC37A1, LRRC45, INKA1,
MBNL2, SLC44A5, SP110, GCH1, PHF10, ZNF616, TBCK, SKI, SOX9, ARHGEF6, STPG4, ATP4A, CLCN6, ADCY8, PACC1, PDP1, TNFRSF10C, SLC41A1, CIMAP3, EHBP1L1, SP8, APOBEC3F, MKS1, HNRNPA1L2, LSM6,
CNTNAP3C, C2, DCAF8, FRMPD1, MAN2B1, SLITRK3, RTN1, CA13, PGAP4, IFT46, ADAMTS17, SH3RF3, RIBC2, UBR7, ATP1A3, NRIP3, SAXO2, NCK2, COMMD8, THAP8, CARMIL2, TMEM179, USP11, ST6GALNAC4, EID1,
RASA3, MRPL34, METTL25B, DENND1C, FAM241A, RSBN1L, DBNL, URI1, WDR43, PIGM, PHKA1, MOCS1, ZGRF1, C10orf95, MLLT3, KIF6, STK40, ZNF19, TMEM191C, ZNF574, LACTB, CDAN1, FAM32A, SLC25A53, COPS7A,
FAM156A, ARFGAP2, WIPF2, ACTA2, CR1, ZNF286A, PDE12, NEIL2, BRF1, NLRX1, LMF1, TERF1, CEP162, OXSM, ZNF667, STX17, SKIC2, LARP6, RTL4, TOE1, PPP1R13B, F2R, MATN4, PIANP, RPS6KB1,
KLLN, ASIP, CADPS, STK25, GGCX, ZC2HC1B, RNF6, NUDT6, KYAT3, ALPK3, GUCA1A, LGALS1, MAP2, ECEL1, IRF3, MALT1, GPR157, MOXD1, KLRB1, FUZ, DPP7, C1orf198, SYN1, NOL9, DSTN,
ZNF490, RIBC1, RRP1, EEF1G, LNP1

Silenced gene: INTS5
